BLTP1
Homo sapiens, Harmonizome dataset CM4AI KOLF21J CRISPRi Gene Perturbation Atlas

bridge-like lipid transfer protein family member 1 (NCBI Entrez Gene Database, 84162)

Set type: gene perturbation
Association: gene-gene perturbation associations by differential expression of gene A following perturbation of gene B
Measurement: gene expression by RNA-seq

Increased expression (240):
C5AR1, PODN, RBP4, PTH, WFDC11, CD33, PITX2, ICAM2, MAGEC3, TMEM167A, FGF9, MPO, LGALS2, GALR2, CLEC14A, TMC2, HES2, KRTAP5-9, SGCG, LRRC70, NLRP6, GAD1, TRPM8, NAT16, OR14A16,
MLC1, HNF1B, DDX4, ERP27, PIK3R6, TSKS, GPR83, OR51I2, GDF7, PCDHGC5, IL33, MMP13, PGM5, CIB3, LRRC61, OVOL1, TCF23, MS4A4A, FBXL8, IRF8, SDR9C7, CELF3, IL22RA1, NXPE1, TNFRSF18,
COLEC10, CHRND, ACR, GPR6, NTRK2, LOC124905976, COX4I2, TMPRSS11A, PRB4, GGT5, FOXA1, C10orf67, ASPA, GZMM, SLC9A4, KHDC3L, CPB1, PIWIL1, TMEM89, OC90, GABRA6, TUBB8, AZGP1, ZIC4, KCNJ9,
PAX7, SLC22A13, SAT2, SIGLEC7, NFAM1, TBX21, C9orf57, ELOVL3, EVPLL, CCDC185, SPATA25, ISLR, IL1B, SIAH3, GUCY1A1, IGF2, AGXT2, PLG, YIPF7, SPEM1, GPR32, FAM177B, CPA2, FIBIN, TTC9B,
TRAPPC3L, PCDHGA2, FAM135B, ZNF596, KLK7, TMPPE, LMAN1L, GPR150, OTP, ZPBP, ZNF835, DAAM2-AS1, LY6G6C, CFAP276, NOBOX, PRTN3, KLK3, GLYATL3, CHRNA2, ODAPH, DMRT3, ARMH2, DLX2, ZIM2, EXOC1L,
C9orf50, CHRFAM7A, C10orf120, SLC25A52, FCMR, MYL10, EBF2, EBF3, KCNK5, CYBB, GPR50, ALOX15B, ANKRD33, TBC1D26, DBX2, NAP1L5, PRSS57, TCF21, ZMYND10, TREX2, AQP7, C11orf97, GSTT2B, ANKRD66, RSPH4A,
OR6F1, OTC, TESPA1, RBMXL3, MAP3K19, BRDT, NCF2, LUZP1, IL23A, ACSL5, TOMM20L, POLR3B, RPH3A, DENND3, NOS1AP, ZNF816, PLEKHG2, HHIP, DYRK1A, PPP1R12C, STPG2, CYP2A13, OPHN1, SYT12, PRKAG2,
SHROOM4, SHANK2, NLRP7, LDLRAP1, MAPK9, MAFA, TSPAN3, IQSEC2, PALB2, MINPP1, COQ8B, NPIPB5, NSUN2, RAB5A, RANBP17, RAD9A, CTNND1, PARP6, PCDHGA3, NSG2, ARHGAP22, SAMD12, CPEB4, NACA2, KRT19,
DDB2, PIGM, CACNA1D, HECA, TMEM44, CALM3, IL18BP, S100A2, YARS1, NF1, NEDD4, ALDH1B1, ST3GAL5, QDPR, ANKFN1, XIRP2, SPRR2F, CD86, RSPH6A, HES4, B3GALT2, C1QTNF7, CDYL2, ARID4B, COL6A2,
RFNG, SEC63, ACVR1, ENOX1, TMEM150C, DIP2C, PRKCE, CDK11A, IDUA, KLKB1, NFKBIA, TMEM165, KIAA1671, FAXDC2, COL23A1

Decreased expression (95):
- TRHR (thyrotropin releasing hormone receptor)
- IZUMO3 (IZUMO family member 3)
- TMEM151A (transmembrane protein 151A)
- PDE7B (phosphodiesterase 7B)
- C19orf38 (chromosome 19 open reading frame 38)
- DPPA3 (developmental pluripotency associated 3)
- S100Z (S100 calcium binding protein Z)
- CRYBB3 (crystallin beta B3)
- NT5E (5'-nucleotidase ecto)
- IGFBP7 (insulin like growth factor binding protein 7)
- LANCL3 (LanC like family member 3)
- GPR179 (G protein-coupled receptor 179)
- ARGFX (arginine-fifty homeobox)
- DISP2 (dispatched RND transporter family member 2)
- ABCA10 (ATP binding cassette subfamily A member 10)
- ZNF492 (zinc finger protein 492)
- SIX1 (SIX homeobox 1)
- NICN1 (nicolin 1, tubulin polyglutamylase complex subunit)
- FAM240A (family with sequence similarity 240 member A)
- ACP7 (acid phosphatase 7, tartrate resistant (putative))
- GBP6 (guanylate binding protein family member 6)
- PTP4A1 (protein tyrosine phosphatase 4A1)
- PCDHB13 (protocadherin beta 13)
- ZNF497 (zinc finger protein 497)
- RHBG (Rh family B glycoprotein)
- WEE2 (WEE2 oocyte meiosis inhibiting kinase)
- FBXO40 (F-box protein 40)
- VSTM1 (V-set and transmembrane domain containing 1)
- CD200R1 (CD200 receptor 1)
- TMEM131 (transmembrane protein 131)
- RPS15 (ribosomal protein S15)
- CD79B (CD79b molecule)
- ASH1L (ASH1 like histone lysine methyltransferase)
- STIL (STIL centriolar assembly protein)
- NCAN (neurocan)
- MAP3K13 (mitogen-activated protein kinase kinase kinase 13)
- PARP1 (poly(ADP-ribose) polymerase 1)
- FTH1 (ferritin heavy chain 1)
- PRKAA1 (protein kinase AMP-activated catalytic subunit alpha 1)
- RARA (retinoic acid receptor alpha)
- PUS1 (pseudouridine synthase 1)
- TNFAIP1 (TNF alpha induced protein 1)
- UFM1 (ubiquitin fold modifier 1)
- RPS4X (ribosomal protein S4 X-linked)
- MRM1 (mitochondrial rRNA methyltransferase 1)
- IQGAP1 (IQ motif containing GTPase activating protein 1)
- NFATC4 (nuclear factor of activated T cells 4)
- PRDM11 (PR/SET domain 11)
- DOCK9 (dedicator of cytokinesis 9)
- KIAA2012 (KIAA2012)
- MTIF3 (mitochondrial translational initiation factor 3)
- EFCAB12 (EF-hand calcium binding domain 12)
- SLA (Src like adaptor)
- MUC19 (mucin 19, oligomeric (gene/pseudogene))
- RRP7A (ribosomal RNA processing 7 homolog A)
- SOS2 (SOS Ras/Rho guanine nucleotide exchange factor 2)
- TRNP1 (TMF1 regulated nuclear protein 1)
- IFITM1 (interferon induced transmembrane protein 1)
- HVCN1 (hydrogen voltage gated channel 1)
- SMKR1 (small lysine rich protein 1)
- ZNF512B (zinc finger protein 512B)
- YWHAZ (tyrosine 3-monooxygenase/tryptophan 5-monooxygenase activation protein zeta)
- SDF2 (stromal cell derived factor 2)
- IL32 (interleukin 32)
- CACNA1F (calcium voltage-gated channel subunit alpha1 F)
- ZBTB4 (zinc finger and BTB domain containing 4)
- LRRTM2 (leucine rich repeat transmembrane neuronal 2)
- CDH15 (cadherin 15)
- FLT3 (fms related receptor tyrosine kinase 3)
- ANKS6 (ankyrin repeat and sterile alpha motif domain containing 6)
- SLC68A1 (solute carrier family 68 member 1)
- CCDC183 (coiled-coil domain containing 183)
- SERPINB4 (serpin family B member 4)
- ARMCX6 (armadillo repeat containing X-linked 6)
- RPL10 (ribosomal protein L10)
- CSKMT (citrate synthase lysine methyltransferase)
- CLCN3 (Cl-/H+ antiporter 3)
- WHRN (whirlin)
- RALGAPA1 (Ral GTPase activating protein catalytic subunit alpha 1)
- MRPL15 (mitochondrial ribosomal protein L15)
- BLTP1 (bridge-like lipid transfer protein family member 1)
- MFSD2A (MFSD2 lysolipid transporter A, lysophospholipid)
- SNX16 (sorting nexin 16)
- FXYD5 (FXYD domain containing ion transport regulator 5)
- TOMM5 (translocase of outer mitochondrial membrane 5)
- CCDC186 (coiled-coil domain containing 186)
- ZFHX4 (zinc finger homeobox 4)
- SHC1 (SHC adaptor protein 1)
- U2AF1 (U2 small nuclear RNA auxiliary factor 1)
- GNG5 (G protein subunit gamma 5)
- PACSIN3 (protein kinase C and casein kinase substrate in neurons 3)
- NFU1 (NFU1 iron-sulfur cluster scaffold)
- MIER2 (MIER family member 2)
- TEF (TEF transcription factor, PAR bZIP family member)
- VMAC (vimentin type intermediate filament associated coiled-coil protein)
